CPC017 HT29 6H-thm-i-94-10.0
Homo sapiens, Enrichr library LINCS L1000 Chem Pert

Set type: genes differentially expressed after treatment with a drug or compound
Resource: https://clue.io/

Up-regulated or higher (168):
ABR, ABRAXAS2, ACADL, ACAT2, ACOX1, ACOX3, ACTN2, ADAM20, ADCYAP1, ADH5, AKAP1, AKAP10, AKR1C2, AKR1C3, ALDH18A1, ALDH6A1, ALDH7A1, ANGPTL2, ANKRA2, AP1G2, APBA1, APBB2, APOE, ARHGAP28, ARIH1,
ASS1, ATF4, ATP6V0A2, ATXN2L, BAP1, BAX, BEST2, BFSP2, BICC1, BIRC2, BMP10, BNIP3, C11orf71, C1orf35, C9ORF38, CA12, CACNA1D, CAPN10, CAPN9, CAPZB, CAT, CCDC144A, CCDC59, CCNA1, CCNA2,
CCND2, CCT8, CDO1, CDV3, CELSR3, CEP68, CEP72, CFH, CHD5, CHIT1, CLDN15, CLEC16A, CLU, CNOT3, COCH, COL18A1, COPE, COPZ2, CORIN, CPN2, CPNE6, CRH, CTBP1, CTNNA1, CXCL5,
CYP2A7, CYP51A1, DAPK1, DECR2, DGKE, DHRS12, DLGAP2, DMTN, DMWD, DNAH3, DNMT3L, DPM2, DST, DYNLL1, E2F3, EDEM3, EID1, ELK1, EMG1, ENSA, EPHA3, EPOR, ERG, ETV2, FAM182B,
FBXL14, FBXO24, FGF18, FSHB, FYN, FZD7, GAB2, GABBR1, GADD45A, GBE1, GHR, GK, GNAI3, GP2, GRK5, GTF2E2, GTF2H3, H2AX, HAB1, HERC6, HMOX2, HSPH1, IFI44L, IGFBP1, IKBKB,
ISOC1, KAT2B, KCNH6, KDM6A, KIT, KYAT3, LILRB3, LOXL2, MELK, MIA2, MLLT11, MPIG6B, NOTCH1, NPTN, NSG2, PAX8, PLPBP, PLS1, POGLUT2, PRCP, PROS1, PTK2B, RAB3GAP2, RETREG2, SDHAF3,
SLC14A2, SLC35F6, STK10, TAF7L, TAF9B, TANC2, TEDC2, TIMELESS, TJP1, TM9SF3, TMEM144, TRIM2, VCAM1, VWA7, WASHC3, WWC2, XK, ZNF586

Down-regulated or lower (112):
- AASDHPPT (aminoadipate-semialdehyde dehydrogenase-phosphopantetheinyl transferase)
- ACTR2 (actin related protein 2)
- ADD3 (adducin 3)
- ADM (adrenomedullin)
- AKTIP (AKT interacting protein)
- APC2 (APC regulator of Wnt signaling pathway 2)
- ARHGAP25 (Rho GTPase activating protein 25)
- ARHGAP44 (Rho GTPase activating protein 44)
- ARID5B (AT-rich interaction domain 5B)
- ASGR1 (asialoglycoprotein receptor 1)
- ATP2C1 (ATPase secretory pathway Ca2+ transporting 1)
- ATP5MG (ATP synthase membrane subunit g)
- B3GALT1 (beta-1,3-galactosyltransferase 1)
- BAHCC1 (BAH domain and coiled-coil containing 1)
- BECN1 (beclin 1)
- BIN1 (bridging integrator 1)
- BMP7 (bone morphogenetic protein 7)
- CAD (carbamoyl-phosphate synthetase 2, aspartate transcarbamylase, and dihydroorotase)
- CADM4 (cell adhesion molecule 4)
- CALY (calcyon neuron specific vesicular protein)
- CASP3 (caspase 3)
- CBS (cystathionine beta-synthase)
- CCN1 (cellular communication network factor 1)
- CCNH (cyclin H)
- CCT2 (chaperonin containing TCP1 subunit 2)
- CD6 (CD6 molecule)
- CDK5RAP3 (CDK5 regulatory subunit associated protein 3)
- CEP43 (centrosomal protein 43)
- CEP57 (centrosomal protein 57)
- CHD3 (chromodomain helicase DNA binding protein 3)
- COL6A2 (collagen type VI alpha 2 chain)
- CRIM1 (cysteine rich transmembrane BMP regulator 1)
- CROCC (ciliary rootlet coiled-coil, rootletin)
- CRYZ (crystallin zeta)
- CSPG5 (chondroitin sulfate proteoglycan 5)
- CTNND1 (catenin delta 1)
- CTRL (chymotrypsin like)
- CYP2A7P1 (cytochrome P450 family 2 subfamily A member 7 pseudogene 1)
- DAXX (death domain associated protein)
- DBP (D-box binding PAR bZIP transcription factor)
- DDX3X (DEAD-box helicase 3 X-linked)
- DEGS1 (delta 4-desaturase, sphingolipid 1)
- DHRS2 (dehydrogenase/reductase 2)
- DKK3 (dickkopf Wnt signaling pathway inhibitor 3)
- DMAC2L (distal membrane arm assembly component 2 like)
- DMP1 (dentin matrix acidic phosphoprotein 1)
- DPF2 (double PHD fingers 2)
- DPH5 (diphthamide biosynthesis 5)
- EDA (ectodysplasin A)
- EIF4A1 (eukaryotic translation initiation factor 4A1)
- ELAVL1 (ELAV like RNA binding protein 1)
- EXOSC4 (exosome component 4)
- FAM149B1 (family with sequence similarity 149 member B1)
- FGA (fibrinogen alpha chain)
- FKBP1A (FKBP prolyl isomerase 1A)
- FXYD6 (FXYD domain containing ion transport regulator 6)
- GNG11 (G protein subunit gamma 11)
- GPR137 (G protein-coupled receptor 137)
- H3C8 (H3 clustered histone 8)
- HFE (homeostatic iron regulator)
- HLA-DRA (major histocompatibility complex, class II, DR alpha)
- HR44
- HRC (histidine rich calcium binding protein)
- HRH3 (histamine receptor H3)
- HSD17B11 (hydroxysteroid 17-beta dehydrogenase 11)
- IFNA2 (interferon alpha 2)
- IL16 (interleukin 16)
- IQSEC3 (IQ motif and Sec7 domain ArfGEF 3)
- KCND3 (potassium voltage-gated channel subfamily D member 3)
- KNG1 (kininogen 1)
- KRT4 (keratin 4)
- KRT8P12 (keratin 8 pseudogene 12)
- LILRB3 (leukocyte immunoglobulin like receptor B3)
- MAPKAPK2 (MAPK activated protein kinase 2)
- METRN (meteorin, glial cell differentiation regulator)
- MPP3 (MAGUK p55 scaffold protein 3)
- MVB12B (multivesicular body subunit 12B)
- MYO1F (myosin IF)
- NIPSNAP1 (nipsnap homolog 1)
- NPRL2 (NPR2 like, GATOR1 complex subunit)
- NRAS (NRAS proto-oncogene, GTPase)
- NUS1P3 (NUS1 pseudogene 3)
- NUSAP1 (nucleolar and spindle associated protein 1)
- PAK6 (p21 (RAC1) activated kinase 6)
- PCM1 (pericentriolar material 1)
- PIGV (phosphatidylinositol glycan anchor biosynthesis class V)
- POLR2E (RNA polymerase II, I and III subunit E)
- PRDX6 (peroxiredoxin 6)
- PRR15L (proline rich 15 like)
- PUM2 (pumilio RNA binding family member 2)
- RAB3GAP1 (RAB3 GTPase activating protein catalytic subunit 1)
- RABEPK (Rab9 effector protein with kelch motifs)
- RAC2 (Rac family small GTPase 2)
- RASGRP2 (RAS guanyl releasing protein 2)
- RECK (reversion inducing cysteine rich protein with kazal motifs)
- RERE (arginine-glutamic acid dipeptide repeats)
- RFX5 (regulatory factor X5)
- RPAP1 (RNA polymerase II associated protein 1)
- RPN1 (ribophorin I)
- SH3BP5 (SH3 domain binding protein 5)
- SHB (SH2 domain containing adaptor protein B)
- SLC25A46 (solute carrier family 25 member 46)
- SMNDC1 (survival motor neuron domain containing 1)
- STAT5B (signal transducer and activator of transcription 5B)
- TIMP3 (TIMP metallopeptidase inhibitor 3)
- TMCO1 (transmembrane and coiled-coil domains 1)
- TNPO2 (transportin 2)
- TP53BP1 (tumor protein p53 binding protein 1)
- TRIO (trio Rho guanine nucleotide exchange factor)
- TRMT5 (tRNA methyltransferase 5)
- TUBB6 (tubulin beta 6 class V)
- ZNF232 (zinc finger protein 232)
